Organism: Homo sapiens
Source: Enrichr library LINCS L1000 Chem Pert
Set type: genes differentially expressed after treatment with a drug or compound
Resource: https://clue.io/

Up-regulated or higher (194):
ABR, ACADL, ACOX3, ADAMTS3, ADCK2, ADSL, AGPAT3, AGPAT4, AGRN, AKR1C2, AKR1C3, ALAS1, ALDH18A1, ALDH7A1, ALG12, AMDHD2, ANGPTL4, ANK2, AP1S1, APLNR, APLP1, APOE, APOOL, AQP4, ARF6,
ARFGEF1, ARHGAP11A, ARHGAP28, ARID4B, ARL4C, ASPM, ATP6V0A1, ATXN10, ATXN2L, BAP1, BAX, BIRC2, BNIP3, BTD, BTF3, BTF3P11, BTN2A2, BZW1, C9orf40, CA12, CACYBP, CALCRL, CALD1, CAPN9, CAPRIN1,
CCDC144A, CCKBR, CCNA1, CCNA2, CD163, CD200, CD2BP2, CD36, CD3E, CDC20, CEP68, CFH, CHMP4A, CHRNA2, CIB2, CIZ1, CLEC16A, CLU, CMPK1, COL18A1, COL1A1, COPS7B, COPS8, COPZ2, CPNE3,
CREBL2, CREG1, CRH, CRISP1, CRYGA, CSNK1G2, CTSS, CYP2E1, DAPK1, DBH, DDR1, DDX52, DHRS12, DKFZP434A062, DLEC1, DLGAP1, DMTN, DNAH3, DNMT3L, DOCK2, DR1, DSG2, DST, DTX2, DUSP22,
EDRF1, EMG1, ENSA, EPHA3, EPOR, ETV2, FOSL2, FOXC2, FSHB, FUT1, FXYD5, GADD45A, GBE1, GGA2, GINS3, GNAI3, GRK6, GRN, GTF2H3, GTPBP8, H2AX, HBS1L, HEG1, HFE, HIC2,
HLA-F-AS1, HMBS, HMGXB4, HSPH1, IDUA, IGF1R, IGHM, ISOC1, ITGB4, ITPR2, JAG2, JMJD7, KAT8, KCNA2, KCNQ1, KIF22, KIR3DL1, LHCGR, LILRA6, LIMCH1, LIN7A, LOC220594, MAP3K4, MAPKBP1, MELK,
MIA2, MXI1, NEU2, NFIB, NOTCH1, NPTN, NR2F6, OGFRL1, OR1D2, PACSIN3, PDIA5, PLPBP, PLS1, PLXND1, PPIG, PROM1, PROS1, PRPF18, PTK2B, PXN, RAB3GAP2, RASA1, RELB, RETREG2, RGS9,
RIPOR1, SDHAF3, SLC27A3, TAF9B, TAS2R4, TBC1D9B, TCF20, TCP11L1, TEAD3, TEDC2, TGFB2, VWA7, WWC2, XK, ZNF586, ZNF629, ZNF821, ZWINT, ZXDB

Down-regulated or lower (164):
ZSCAN16, AP1M2, ARHGAP32, DNAJC4, DCLK2, NOC2L, PAN2, RAC2, GAS2, B3GNT1, FGFR2, CDX1, PDE4DIP, CACNG2, SMNDC1, METTL4, ASGR1, ELN, TRAPPC6A, LIG1, CLIC3, GOSR1, ATP9A, XPNPEP1, DAXX,
CHD3, ATP6V0E1, ERAP1, DSP, ABLIM1, ZNRF4, H2AC8, CADM4, EIF5A, CAB39L, CDKN1C, LINC01565, DNASE1L1, AATF, P3H2, ATG9A, DIPK2B, KBTBD2, FOXM1, CLASRP, GNPAT, EIF4A1, CLEC7A, BMP4, AFF1,
ADCY2, CCHCR1, ASXL2, KCND3, CASP10, BBS4, ASB4, FBLN2, GNG11, DVL2, PRDM2, ZSCAN12, KCNK5, HRH3, ARHGAP25, LPGAT1, CREB3L1, FAM149B1, ATP5MG, CDK5RAP3, GPR161, IFNA2, PRR15L, IL16, HBB,
CDV3, STAT5B, DPH5, TMCO1, DIMT1, CASP3, CSPG5, CASP1, ZNF395, LOC100170939, NOSIP, EDA, GDI2, RFX5, GAPDH, DTX3, DMAC2L, CCL5, DEGS1, CSNK2A1, CACNA1I, CROCC, BRD3, ARHGAP33, RAB3GAP1,
ACTN2, CD3G, ZRSR2, EVX1, CAPZA2, AGER, ACTR2, JMJD6, DUSP10, POLR1HASP, METRN, MYO1F, S100A13, HLA-DRA, MNAT1, ALDOC, TRIO, ATP2A3, FHL2, DBP, FBXO11, BAHCC1, AASDHPPT, ASMT, ARAP2,
ELK4, LSM14A, GLRX2, BECN1, AGK, DKK3, ASPN, B3GALT1, VPS72, KRT8P12, NUSAP1, H3C8, TCF12, BIN1, BAZ2A, ADSL, CGA, DNAI2, ARID4B, CD4, PUM2, ACTR5, ACO2, FGA, HLA-DMA,
GAL, CEP57, CGGBP1, RPAP1, ARHGEF17, VAV3, PCM1, CISD1, ST8SIA2, CCNT2, CD207, CCDC93, ZNF93, ZNHIT1

Gene list: CPC019 MCF7 6H-BRD-A94377914-10.0
